Gene set: Erythromycin_Hs 766T
Species: Homo sapiens
Database: Harmonizome dataset Tahoe Therapeutics Tahoe 100M Perturbation Atlas
Description: Erythromycin perturbation in Hs 766T cell line (Tahoe Therapeutics)
Set type: drug perturbation
Association: gene-drug perturbation associations by differential expression of gene following drug perturbation
Measurement: gene expression by RNA-seq

Increased expression (100):
GAPDH, RPS6, FTH1, PTMA, MT2A, PODXL, RPS8, PGAM4, TMSB10, BHLHE40, PRRC2C, RPS2, FLNA, HSP90AB1, RPS12, RPLP2, RPS3, RACK1, SQLE, EIF1, LAMA5, RPL4, FTL, RPS19, MT1X,
PABPC1, RPS14, HSP90AA1, RPL5, VIM, NCOR2, RNF19B, DLGAP4, BAZ2A, RPL36, RPL36A, PSMA7, CNRIP1, RPL9, SRRM2, RPL37, RPL12, ADRM1, RPL21, CD99, UBE2C, RPLP1, YBX1, EEF1G, RPS27A,
RPS27, RPL31, SRRM1, ATP5F1E, AKAP12, GNAS, RPL35, RPS17, RPS4X, SLC25A5, HSPG2, ALDH3A1, EIF4H, TPT1, RPL17-C18orf32, EEF1A1, RPL37A, PPP1R15A, S100A6, RPL34, IFITM3, UQCRB, TNIP1, SF3A1, MKI67,
GOLGA4, HLA-B, RIPOR1, RPL11, RPL13A, EIF5B, RPS21, KRT6A, FSCN1, DHFR, ITGB4, RPL10A, RPL8, KRT17, NPM1, RPS16, BCL9L, RPL26, PDGFB, LMNA, RPL18, PFN1, OGFR, SRSF11, RPL35A

Decreased expression (100):
CD55 IL1RAPL1 NDRG1 DPYD MYOF ITGA6 FLNB FOXO1 LMO7 AHNAK CD44 SULF1 MBNL1 PHLDB2 PDLIM5 LDHA PALM2AKAP2 PSD3 PDE4D DDX60L PTK2 NAMPT NEK7 PRELID2 PGK1
RASAL2 TIMP3 SLC35F3 TRIO MECOM MACF1 ADAMTS16 FN1 CEMIP GRB10 ASPH ITGA2 OSMR PICALM CUL4B APLP2 HSPA5 FOXP1 CAV1 CANX CDK6 NRIP1 MEF2A HSP90B1 MTSS1
PALLD DOCK4 EXT1 DOCK5 CALU HIVEP3 ARHGAP29 MSN PTPN13 FNDC3B MYH9 RAI14 CDH11 ZEB1 JMJD1C AMOTL1 ANXA2 COPA HERC4 KCNMA1 SEC31A EMP1 ITGBL1 TSC22D1 BRIP1
LAMC1 SAMD9 AKAP13 EFNA5 DOCK9 SMYD3 CLIC4 NRG1 DGKH ABL2 INTS6 ITCH EGFR AOPEP SULF2 SMG1 RIN2 MAP4K4 NCOA3 TMSB4X CTNNA1 HMGA2 FUT8 ALCAM MAML2
